CPC005 VCAP 24H-amyleine hydrochloride-10.0
Homo sapiens, Enrichr library LINCS L1000 Chem Pert

Set type: genes differentially expressed after treatment with a drug or compound
Resource: https://clue.io/

Up-regulated or higher (15):
- ADAP1 (ArfGAP with dual PH domains 1)
- ATP6V0C (ATPase H+ transporting V0 subunit c)
- BMP7 (bone morphogenetic protein 7)
- CCDC144A (coiled-coil domain containing 144A)
- CDK1 (cyclin dependent kinase 1)
- CDKN2D (cyclin dependent kinase inhibitor 2D)
- CYP51A1 (cytochrome P450 family 51 subfamily A member 1)
- DNAI2 (dynein axonemal intermediate chain 2)
- DSN1 (DSN1 component of MIS12 kinetochore complex)
- EHD3 (EH domain containing 3)
- ETHE1 (ETHE1 persulfide dioxygenase)
- F7 (coagulation factor VII)
- KIR3DL1 (killer cell immunoglobulin like receptor, three Ig domains and long cytoplasmic tail 1)
- MAN2B1 (mannosidase alpha class 2B member 1)
- NOP14-AS1 (NOP14 antisense RNA 1)

Down-regulated or lower (17):
ARL4C, ATG3, ATP2B1, BRD3OS, CACNB1, CIB2, CPS1-IT1, DTX2, HLF, HLTF, HTT, IDH2, IFT81, OGDH, OR10J1, OXA1L, ZNF862
